Organism: Homo sapiens
Source: Enrichr library LINCS L1000 Chem Pert
Set type: genes differentially expressed after treatment with a drug or compound
Resource: https://clue.io/

Up-regulated or higher (90):
PEG3 LINC00342 IRS2 TSPO MAFF NEAT1 HLA-DQA1 FCGBP DUSP4 WFDC2 EMP2 SDC4 MGST3 CPA3 TIMP1 NPIPB3 LY75 KDELR3 CRISP3 SRPX MVP MSLN MINDY1 TMPRSS2 ATP9A
SQSTM1 LGALS3 CLIC3 LCN2 HLA-F FRY SLC75A1 GSN TENT5A CRIP1 S100A14 TCEAL4 SERPINB1 CHI3L1 CD9 VCL CFD TRIM2 NAV2 WDTC1 ABCC3 MLPH SLC16A6 PRELP ETV1
CST3 MAOB CTSE TMEM164 FGFR2 TCEAL9 SCP2 UBE3B SELENOP LOC100272216 VNN1 IDH1 DUSP6 CAMK2N1 CAPG ID4 TMSB15A SMPDL3A GRN CD63 CCNG2 ETNK1 KRT19 TOX NUPR1
IL1R2 NBPF10 CTSA FOXO4 CD55 IDS MDK FN1 ANKRD36B CYP4B1 CDC50B SLC2A3 SULT1C2 SELENBP1 MEIS1

Down-regulated or lower (53):
AASDHPPT, AKR1C3, ALDH1A3, BIRC5, CCNA2, CNOT7, COTL1, CXCL1, CXCL5, CXCL6, CYP1B1, CYTL1, DDX10, EIF1AX, FABP5, GINS2, GJA1, H2BC8, HDGFL3, HOXC6, HSPD1, HSPH1, IPO13, KCNJ15, KRT81,
LDHB, LOXL2, MCM4, MRPL19, NR2F2, NRCAM, PCDH9, PDLIM1, PHGDH, PLAT, PLK1, POSTN, POU4F1, PRKAG2, PSPH, PXMP2, RDX, RPS6KA1, SHC1, SKP2, SLC2A5, SLC7A5, SRGN, SRM, TMEM176A,
TNC, TUSC3, UCHL3

Gene set: LJP007 HT29 24H-INK-128-0.37
